Organism: Homo sapiens
Source: Enrichr library RNAseq Automatic GEO Signatures Human
Set type: genes differentially expressed between conditions of a GEO RNA-seq study

Up-regulated or higher (250):
S100A10, FGD4, ABCA8, C1QTNF1, ALAD, TRIM16, ADPRHL1, SGK1, ITPKC, WNT5A, PDE4D, BEST1, HS3ST3B1, EBF2, ZNF331, PID1, SDC4, MYPN, MAFK, SUSD6, ABTB2, ITGAV, ANKRD1, SLC16A12, CES1,
AREG, PTPRM, TSPYL2, KIF13B, ADGRF4, SULF1, OTULINL, ROS1, FYN, SEC14L2, GABARAPL1, CH507-42P11.8, NPC1, S1PR1, ITGA1, TGIF1, C3, ICAM1, PRICKLE2, KLF9, PNRC1, LBH, HIP1R, RBBP8NL, ADD3,
DIO2, FOXO4, CSGALNACT1, CXCL5, NRCAM, ZNF189, C3orf36, IRS2, NID2, DIXDC1, SMIM3, LAMA3, PLD1, LUM, NR4A3, ZCCHC17, PDE3A, LGALS3, DMD, LRRK2, BAMBI, KLF4, TIPARP, JAK1, ZDHHC9,
PTGS2, CNTN3, ID3, DMBT1, CMAHP, P4HA3, HSD17B2, STOM, CREG1, TANC1, OSBP2, LDHA, C1R, EPAS1, TMEM164, DUSP1, ITGA5, PER1, SERPINA1, ST3GAL1, SAT1, COL3A1, TVP23A, NUAK1, ALDH3A2,
RSRP1, ROCK1P1, LCA5, RGS2, TES, RCAN1, FZD4, GCLC, MPZL2, SIK2, IL6, ATP11B, PYGB, C1orf115, SRPX2, NINJ1, FAM53C, C1S, PXYLP1, AKR1C3, SLC46A3, SELENOP, LAMB1, CSF3, COL17A1,
EPSTI1, PLXDC2, IGFBP4, CA12, DNAJB4, SLC19A2, PTGES, SIPA1L2, SLC7A2, HTRA1, TMEM132B, ATP1A1, MME, TP53I3, TMTC1, ZC3H12A, GBP2, CAVIN2, RNF150, MAP2, SMOC1, MAMDC2, NDRG1, SLC7A5, MXRA7,
CXCL2, MYO1B, CCDC107, SEMA5A, CACNA1C, BMP1, CHCHD7, DNAH17, CLSTN3, IFNGR1, IL11, EFEMP1, DCN, NFKB2, CHPT1, TSC22D3, PLSCR4, SOD2, PLAT, ZNF844, TMX4, SLCO2A1, CXCL1, CAV1, PPP1R3B,
CPM, ABCA6, NNMT, CD55, PLEKHA7, AKR1C1, MFAP3L, KLHL5, EGLN1, UGP2, LGMN, AKAP13, CEBPD, LTBP1, CCL20, FLRT3, TPRA1, MCTP2, FOSL2, AKR1C2, EOGT, IRAK3, LIMCH1, CCN4, GDF6,
ACSL1, MAN1A1, SQOR, RIC1, PTPRJ, SLC7A8, PBXIP1, COL5A2, IL7, EPB41L4B, SAA1, ATP1B3, MT2A, TMEM120B, PIEZO2, DPYSL2, CMKLR2, MARCHF10, ARRDC3, NCOA7, MAP3K8, CXCL3, CPD, TRIM36, ALDH1A1,
SLC39A14, AVPI1, RND1, PIGV, PRDM1, ABCG1, COL4A1, RASSF2, CHMP1B, YPEL2, GAS1, MT1E, NT5DC3, SLC22A5, TEX11, COL8A1, MCF2, ASNS, MUC13, IDO1, TRIM22, GK, GALNT1, HGSNAT, SORBS2

Down-regulated or lower (250):
ABL2 AC008522.1 AC013461.1 ACP7 ADAM19 ADAMTS12 ADAMTS6 ADAMTSL1 ADGRB3 ADRB2 ADTRP AFAP1 AJAP1 AKAP12 ALPL AMIGO2 ANGPT1 ANTXR2 APCDD1L ARHGAP11A ARHGAP18 ARHGAP22 ASB1 ASPH ATP8A1
ATP8B1 AXL BCL2A1 BMAL2 C2CD2 C3orf52 CACYBP CCBE1 CCL3 CCND1 CD274 CDK17 CDK4 CENPO CEP170 CHST11 CKAP2L CLEC2B CLIC1 CLMP CNIH3 CNST COL13A1 CORO1C CORO2B
DAB2 DCBLD2 DIRC3 DLC1 DNMT1 DOCK10 DOCK4 DOK5 DPF3 DSEL DUSP6 E2F7 ECI2 EDN1 EGR1 ELK3 EMP1 ENC1 ENO2 EPHA2 ERCC6L ESM1 ETS1 EVI2A EXT1
F2RL2 FAM180A FEN1 FERMT1 FGF1 FGF5 FMN2 FOXD1 FOXM1 FRMD4A FRMD6 FRMPD4 FYB1 FZD8 G0S2 GEM GJA1 GJC1 GPAT3 GREM1 GTF2F2 H1-2 H1-4 H2BC8 H4C3
H4C5 HAS2 HBEGF HDAC9 HHIP HJURP HMGA1 HMGA2 IFFO2 IGFBP3 IGFBP5 IL1A IL1B IL7R INSIG1 INSYN2B ITGA2 ITGA3 ITGA6 KCNJ15 KCNMA1 KCNN4 KIAA1549L KIF23 KIRREL1
KITLG KRT14 LAMA4 LAMC2 LCP1 LDLR LPAR1 LPXN LRRC2 LRRC38 LRRC8C MAP3K7CL MARCHF4 MBOAT2 MEAK7 MELK MET MMP14 MPP4 MSANTD3 MYEOV MYLK NAV3 NCEH1 NCF2
NEDD4L NF2 NLRP10 NMNAT2 NRG1 NRP1 NT5E NTM NTNG1 OAF ODAD2 ODC1 PBX3 PHLDA1 PHLDB2 PKIA PLAU PLAUR PLEK2 PLK1 PODXL POLR3A POU2F2 PPIF PPP1R14B
PRRX1 PSMD2 PTPRN2 PXN RAB3B RAC2 RALA RASA3 RESF1 RFTN1 RGMB RGS3 RGS4 RIN1 RIN2 RND3 RPSAP52 RRM2 S100A16 SACS SAMD3 SCG5 SDC1 SEMA3A SEMA7A
SERPINB2 SERPINB7 SH2B3 SH3BP4 SH3RF1 SHCBP1 SKA1 SKA3 SLC20A1 SLC29A1 SLC8A1 SLC9A7 SMURF2 SNCAIP SP140 SPRY2 SSR3 STC1 STC2 STEAP3 STMN1 SYNJ2 TBC1D2 TBC1D4 TBX3
TCF19 TGM2 TIMP3 TJP2 TLN2 TMCC3 TMEM154 TMEM158 TMEM200A TMEM237 TNFSF4 TOMM34 TRAK1 TRHDE TSPAN14 TSPAN5 TUBA1C TUBB UBASH3B VEGFC VEPH1 VIM XDH ZNF185 ZWINT

Set: Htert-Hma Myometrial Forskolin Interleukin-1Β GSE134896 7
Study: GSE134896
